CDK19 knockdown human GSE38061 sample 1939
Homo sapiens, Enrichr library Gene Perturbations from GEO

Study: GSE38061
Set type: genes differentially expressed after knockdown, knockout, mutation or overexpression of the named gene
Resource: http://www.ncbi.nlm.nih.gov/geo/

Up-regulated or higher (337):
SRSF7, SULF2, NUFIP1, ZNF367, HEG1, NFIX, CASP4, EYA4, HOXB4, TRIB2, PRECSIT, DCLK1, IGHG1, INPP5D, ODAD2, SECTM1, RUNX2, TBC1D2, PTGS1, THSD4, CR2, EFNB1, IFI35, ITGB8, SERPINE1,
SERPINB5, CALB2, TTC7A, ARHGAP18, SLC6A20, CPOX, ZBED2, SH3TC2, DCUN1D3, SLC35F3, ANO1, SERPINA1, SLC27A1, PRICKLE1, CHDH, RNU4-2, KHK, ADGRF1, TGM2, SLC30A3, GPC3, SCML1, KLRK1, DTL, ALDH5A1,
THBS1, TNFSF18, TSPAN4, ZFP36L2, ALDH1A3, MCM4, NEDD4L, TBC1D4, OSBPL1A, SNX30, LRIG1, GLIS3, SEMA7A, SLC16A6, TTC27, ZNF350, HSP90AA6P, ARRDC4, CDT1, TINAGL1, ITGBL1, PRKD3, MAP3K5, PKN1, MIR31HG,
ATRAID, IVNS1ABP, ROR1, BAMBI, DCK, CCDC9B, S100A5, LRRCC1, SRPX2, SMIM3, IFIT3, CCNJL, SAMD12, EMP1, NWD1, CMTM7, SAV1, PARK7, SEMA3D, PHLDB2, HES1, LINC00326, NECTIN3, GCNT3, CEMIP,
LOC100034248, CLMB, NOSTRIN, PIK3R1, EFHD2, TESC, DRD1, NUPR1, ERVMER34-1, TNS4, NMNAT3, PLA2G7, APOBEC3C, CAD, TNNC1, APOBEC3F, MNS1, DENND5B, LEMD1, TMOD2, ST8SIA6, INAVA, RFXANK, KLRC4, JAG1,
MYBL1, GCA, FAM216A, DENND3, EFNB2, TBC1D3F, IGF1R, LGALS9, TLN2, VHRT, MB21D2, TLR3, EHBP1, CHMP3, SLC37A2, PRSS12, TMEM191B, MTUS1, CGREF1, F3, NR2F1, TSPAN18, INPP4B, KLK10, RGCC,
IFIT1, KLRC3, CDC42EP2, PELI2, IGKV3-20, ETS1, ADAMTS14, MAMLD1, SMARCA2, GALNT5, SPRY1, TM4SF18, EHF, GINS2, BTN3A3, SLC39A8, CD22, RHOB, EPHA4, ENTREP1, HOXB8, ZSCAN31, ARSG, HERC6, S100A4,
PTCHD4, KRTAP3-1, PDE9A, CEACAM1, STEAP4, APOBEC3G, OAS3, ANKRD1, SSTR5-AS1, TGFBR3, PDLIM5, KRTCAP3, CLMP, PLAG1, ARHGEF9, TCEA3, RAB38, MIR1307, VPS41, PLK2, PROM1, TAGLN2, HOXB5, LYRM1, MUC13,
IL17RB, MYL2, EPB41L4A, SPARC, TLE1, SLC25A10, SPCS2, MAML2, SOX13, MCM5, SEMA3A, MAML3, KRTAP4-11, RAB27B, PPP3CA, KLK6, KNOP1, RAMP1, C1R, ZNF91, NAV3, ZNF136, RAB20, HSD17B8, PRXL2A,
ABHD10, ARL4C, BHLHE41, MCM2, SULT1C2, DPP4, ZNF607, ZNF84, EEF2K, STS, ARFGEF3, PLSCR1, NMI, KRTAP4-2, TMEM141, THEM6, GRIK4, KCNN4, ADAM11, IQGAP2, DUSP4, LOXL4, ZNF675, MBNL3, VSNL1,
DPYSL2, MECOM, MACC1, GPC4, GABRG2, SGPP2, RNU1-28P, HOXB6, SERINC5, SYNE3, LYZ, SIPA1L3, APEX2, CTSH, STING1, DPYSL3, RINL, IFIT2, LOC81691, PREB, UCP2, TNFRSF21, SELENOP, APOBEC3B, KHDRBS3,
CT45A2, FGF9, CDK14, TCN2, ZNF304, FAR2, WNT7A, ZNF25, ZNF266, ZWINT, TGFB2, TMC5, KRT13, STXBP6, SLC5A6, CTDSPL, SPATA13, KRT7, SOX9, EVA1C, ZNF385B, SLC1A3, ZNF704, C1orf21, ISM1,
LCN2, SUSD2, TMEM139, KITLG, HIVEP3, COQ8A, SLPI, MAMDC2, CDCA7, GAD1, CCN3, KIAA0040, SEPTIN3, ALOX5, CAPN6, TCN1, NETO2, HNF4A, HSP90AA2P, BANK1, CNTNAP3, TTLL1, HOXB3, HLF, FJX1,
POPDC1, AKR1E2, ZNF239, ELFN1, HERC5, FAM221A, TPTE2, PPARD, GRIN2B, CAMK1D, KRT23, DOC2A

Down-regulated or lower (263):
ABCA12, ABCB1, ABHD3, ACAP2, ACER3, AGPAT4, AMOTL1, ANKRD20A4P, ANKRD50, ANXA10, AOPEP, APLP1, ARHGAP24, ARHGEF34P, AS3MT, ASCC3, ATF5, ATG12, ATG14, ATG4A, ATOSA, ATOSB, ATP10D, B3GNT5, BEST1,
BORCS7, C1orf210, C6orf47, CAPS2, CASK, CASTOR2, CCDC62, CDK11B, CDK19, CDKN2B, CEP19, CEP97, CHD2, CLIC3, CLIP1, CLN5, CORIN, CORO2B, CORO6, CPA4, CPM, CRELD2, CRIP2, CRLF2, CSTA,
CXCL8, CYP2C19, CYP4F11, CYP4F2, CYP4F22, DIP2B, DIPK1A, DIRAS3, DKK1, DLEU2, DLG4, DLX2, DNAAF11, DNAJB4, DNMT3B, DPEP1, DRAM1, DUSP1, DUSP10, EID3, ELL2, ELOVL6, EML1, ETFDH, ETNK1,
FAABTP, FAM227A, FBXL19-AS1, FER1L4, FITM2, FLNC, FRRS1, GEM, GJB4, GKAP1, GLI1, GOLGA6B, GPR87, GRAMD1B, GRHL1, H2BC21, H4C15, HECW2, HIVEP2, HMGCS1, HOXA1, HRG, HSPB8, HYAL1, IDI1,
IFNLR1, IFT57, IFT88, IL1R1, INHBE, INSIG1, INTS8, ITPR2, ITPR3, JHY, JMJD1C-AS1, JPX, JUNB, KATNAL1, KCNG1, KDM7A, KIAA0513, KIF3A, KIF5A, KLF12, KLHDC8B, KRCC1, KRT10-AS1, LAMC1, LGR4,
LIFR, LIG4, LMLN, LOC100128288, LOC100130713, LOC283588, LOC389765, LPIN1, LYG1, LYPD6B, LYST, MAB21L3, MALT1, MANF, MAOB, MDGA1, MDH1B, MEAK7, MIR15A, MIR181B1, MIR221, MIRLET7F1, MLLT11, MOCOS, MORN4,
MPIG6B, MPZL3, MTERF2, MYH15, MYPN, NCOA7, NEMP1, NEURL1, NR5A2, NRG4, NUP88, NXPE3, OPTN, OSBPL11, OSCP1, P2RY2, PALLD, PBX1, PDGFC, PHTF1, PIGC, PIP4K2A, PLA2G10, PMAIP1, PPIL6,
PPM1N, PPP4R1, PRKAA2, PRKG1, PRPH, PTPDC1, PXDN, RAB13, RAET1E, RBM24, RDH11, RDH12, REEP3, RHOBTB3, RIPK1, RNASE1, RNF103, RO60, RPS20P27, RPS6KA5, S100A1, SATB1, SATB2, SCARNA9, SCG2,
SEL1L, SEMA3C, SEMA6A, SERPINB8, SERPING1, SGCE, SIAE, SIRT4, SKAP2, SLC30A4, SLC41A2, SLC6A16, SLC7A8, SLCO1B3, SNORD42A, SNORD54, SORL1, SPRR2D, SPTSSB, SPX, SRD5A3, ST3GAL6, ST6GALNAC2, STARD4, STPG1,
STX11, STYXL1, TAF13, TBC1D19, TCAF1, TEX36, TFDP2, TLN1, TM4SF19, TMED7, TMEM107, TMEM165, TMEM167A, TMEM168, TMEM41B, TMEM50B, TMTC1, TMTC3, TP53INP2, TPST1, TRIML2, TTLL7, TUBA1A, UST, UTRN,
UTS2B, VPS13A, VWA7, WASHC3, WNT16, ZBED8, ZBTB17, ZFYVE1, ZKSCAN3, ZNF204P, ZNF271P, ZNF804A, ZNF83
